nefopam
Homo sapiens, DSigDB

Evidence: expression signature from Connectivity Map microarrays

Down in HL60 cells (1):
PTGER3

Up in MCF7 cells (1):
EGR3

Down in PC3 cells (1):
RPS11
